LJP005 HA1E 24H-NVP-BEZ235-10
Homo sapiens, Enrichr library LINCS L1000 Chem Pert

Set type: genes differentially expressed after treatment with a drug or compound
Resource: https://clue.io/

Up-regulated or higher (112):
- ABCC3 (ATP binding cassette subfamily C member 3)
- ADIRF (adipogenesis regulatory factor)
- AHNAK2 (AHNAK nucleoprotein 2)
- AMDHD2 (amidohydrolase domain containing 2)
- ANGPTL2 (angiopoietin like 2)
- ANKRD36B (ankyrin repeat domain 36B)
- ANXA1 (annexin A1)
- ARL4C (ARF like GTPase 4C)
- ATF4 (activating transcription factor 4)
- AXIN1 (axin 1)
- AZU1 (azurocidin 1)
- CAMLG (calcium modulating ligand)
- CCNB1IP1 (cyclin B1 interacting protein 1)
- CD55 (CD55 molecule (Cromer blood group))
- CDK19 (cyclin dependent kinase 19)
- CDKN1A (cyclin dependent kinase inhibitor 1A)
- CDKN1C (cyclin dependent kinase inhibitor 1C)
- CEACAM6 (CEA cell adhesion molecule 6)
- CEBPB (CCAAT enhancer binding protein beta)
- CFD (complement factor D)
- CIZ1 (CDKN1A interacting zinc finger protein 1)
- CTSK (cathepsin K)
- DDIT3 (DNA damage inducible transcript 3)
- DUSP4 (dual specificity phosphatase 4)
- DUSP6 (dual specificity phosphatase 6)
- ELANE (elastase, neutrophil expressed)
- EPS8 (EGFR pathway substrate 8, signaling adaptor)
- FABP4 (fatty acid binding protein 4)
- FAR2 (fatty acyl-CoA reductase 2)
- GADD45B (growth arrest and DNA damage inducible beta)
- GALC (galactosylceramidase)
- GNPDA1 (glucosamine-6-phosphate deaminase 1)
- GOLGA8H (golgin A8 family member H)
- GPNMB (glycoprotein nmb)
- GPR37 (G protein-coupled receptor 37)
- GPX4 (glutathione peroxidase 4)
- GUSB (glucuronidase beta)
- H1-0 (H1.0 linker histone)
- HAUS4 (HAUS augmin like complex subunit 4)
- HBP1 (HMG-box transcription factor 1)
- HDAC5 (histone deacetylase 5)
- HPGD (15-hydroxyprostaglandin dehydrogenase)
- HSD17B11 (hydroxysteroid 17-beta dehydrogenase 11)
- HSD17B2 (hydroxysteroid 17-beta dehydrogenase 2)
- ID1 (inhibitor of DNA binding 1)
- IGBP1 (immunoglobulin binding protein 1)
- IRAG2 (inositol 1,4,5-triphosphate receptor associated 2)
- IRS2 (insulin receptor substrate 2)
- ITGB4 (integrin subunit beta 4)
- ITPR3 (inositol 1,4,5-trisphosphate receptor type 3)
- JADE2 (jade family PHD finger 2)
- JOSD1 (Josephin domain containing 1)
- KCNN4 (potassium calcium-activated channel subfamily N member 4)
- KLHDC2 (kelch domain containing 2)
- LETMD1 (LETM1 domain containing 1)
- MAFF (MAF bZIP transcription factor F)
- MCUR1 (mitochondrial calcium uniporter regulator 1)
- MDFIC (MyoD family inhibitor domain containing)
- MGLL (monoglyceride lipase)
- MLPH (melanophilin)
- MTA1 (metastasis associated 1)
- MUTYH (mutY DNA glycosylase)
- MZT2A (mitotic spindle organizing protein 2A)
- NOP53 (NOP53 ribosome biogenesis factor)
- NPC1 (NPC intracellular cholesterol transporter 1)
- NPIPA1 (nuclear pore complex interacting protein family member A1)
- OSBPL1A (oxysterol binding protein like 1A)
- OXA1L (OXA1L mitochondrial inner membrane insertase)
- PAN2 (poly(A) specific ribonuclease subunit PAN2)
- PELI2 (pellino E3 ubiquitin protein ligase family member 2)
- PGLS (6-phosphogluconolactonase)
- PILRB (paired immunoglobin like type 2 receptor beta)
- PLAAT3 (phospholipase A and acyltransferase 3)
- PLPP2 (phospholipid phosphatase 2)
- PLSCR1 (phospholipid scramblase 1)
- PPARG (peroxisome proliferator activated receptor gamma)
- PPFIBP2 (PPFIB scaffold protein 2)
- PPP1R15A (protein phosphatase 1 regulatory subunit 15A)
- PSCA (prostate stem cell antigen)
- PTEN (phosphatase and tensin homolog)
- RAB13 (RAB13, member RAS oncogene family)
- RAP1GAP2 (RAP1 GTPase activating protein 2)
- RIOK3 (RIO kinase 3)
- RPL36 (ribosomal protein L36)
- S100P (S100 calcium binding protein P)
- SAT1 (spermidine/spermine N1-acetyltransferase 1)
- SCCPDH (saccharopine dehydrogenase (putative))
- SERPINB5 (serpin family B member 5)
- SLC25A6 (solute carrier family 25 member 6)
- SLC6A15 (solute carrier family 6 member 15)
- SNCA (synuclein alpha)
- SNHG32 (small nucleolar RNA host gene 32)
- SOX4 (SRY-box transcription factor 4)
- SPRY2 (sprouty RTK signaling antagonist 2)
- SPSB3 (splA/ryanodine receptor domain and SOCS box containing 3)
- SQSTM1 (sequestosome 1)
- STX1A (syntaxin 1A)
- SWAP70 (switching B cell complex subunit SWAP70)
- TBC1D15 (TBC1 domain family member 15)
- TCF7L2 (transcription factor 7 like 2)
- TCN1 (transcobalamin 1)
- TFPI (tissue factor pathway inhibitor)
- TGIF1 (TGFB induced factor homeobox 1)
- TPP1 (tripeptidyl peptidase 1)
- TSPAN4 (tetraspanin 4)
- VAT1 (vesicle amine transport 1)
- WDR13 (WD repeat domain 13)
- YBX3 (Y-box binding protein 3)
- ZNF277 (zinc finger protein 277)
- ZNF83 (zinc finger protein 83)
- ZNF91 (zinc finger protein 91)
- ZSCAN18 (zinc finger and SCAN domain containing 18)

Down-regulated or lower (124):
- ABAT (4-aminobutyrate aminotransferase)
- ACTR2 (actin related protein 2)
- ADAM19 (ADAM metallopeptidase domain 19)
- ADGRG1 (adhesion G protein-coupled receptor G1)
- AFP (alpha fetoprotein)
- AGT (angiotensinogen)
- AK4 (adenylate kinase 4)
- AKR1B10 (aldo-keto reductase family 1 member B10)
- ALB (albumin)
- ALDOC (aldolase, fructose-bisphosphate C)
- ARF4 (ARF GTPase 4)
- ARG2 (arginase 2)
- ATP2B4 (ATPase plasma membrane Ca2+ transporting 4)
- BNIP3 (BCL2 interacting protein 3)
- C3 (complement C3)
- C7 (complement C7)
- CA12 (carbonic anhydrase 12)
- CADM1 (cell adhesion molecule 1)
- CAP2 (cyclase associated actin cytoskeleton regulatory protein 2)
- CCDC47 (coiled-coil domain containing 47)
- CCL2 (C-C motif chemokine ligand 2)
- CCL20 (C-C motif chemokine ligand 20)
- CD58 (CD58 molecule)
- CD74 (CD74 molecule)
- CDH2 (cadherin 2)
- CFI (complement factor I)
- CHST15 (carbohydrate sulfotransferase 15)
- COL4A5 (collagen type IV alpha 5 chain)
- COL5A1 (collagen type V alpha 1 chain)
- CTSC (cathepsin C)
- CXCL10 (C-X-C motif chemokine ligand 10)
- CYCS (cytochrome c, somatic)
- DDIT4 (DNA damage inducible transcript 4)
- DEGS1 (delta 4-desaturase, sphingolipid 1)
- DHCR24 (24-dehydrocholesterol reductase)
- EGF (epidermal growth factor)
- ESR1 (estrogen receptor 1)
- FOLR1 (folate receptor alpha)
- GBP1 (guanylate binding protein 1)
- GCLM (glutamate-cysteine ligase modifier subunit)
- GLIPR1 (GLI pathogenesis related 1)
- GPC3 (glypican 3)
- GSTM3 (glutathione S-transferase mu 3)
- HMGCS1 (3-hydroxy-3-methylglutaryl-CoA synthase 1)
- HSP90B1 (heat shock protein 90 beta family member 1)
- HSPA5 (heat shock protein family A (Hsp70) member 5)
- HYOU1 (hypoxia up-regulated 1)
- IGFBP2 (insulin like growth factor binding protein 2)
- IGFBP3 (insulin like growth factor binding protein 3)
- IGFBP5 (insulin like growth factor binding protein 5)
- IGHM (immunoglobulin heavy constant mu)
- IGKV1-5 (immunoglobulin kappa variable 1-5)
- IGL (immunoglobulin lambda locus)
- INSIG1 (insulin induced gene 1)
- ITPR1 (inositol 1,4,5-trisphosphate receptor type 1)
- JCHAIN (joining chain of multimeric IgA and IgM)
- KAZN (kazrin, periplakin interacting protein)
- KDELR2 (KDEL endoplasmic reticulum protein retention receptor 2)
- KDELR3 (KDEL endoplasmic reticulum protein retention receptor 3)
- LAPTM4B (lysosomal protein transmembrane 4 beta)
- LGALS3BP (galectin 3 binding protein)
- LOC100505650
- LOX (lysyl oxidase)
- LOXL1 (lysyl oxidase like 1)
- LRIG1 (leucine rich repeats and immunoglobulin like domains 1)
- LRRC17 (leucine rich repeat containing 17)
- LSM1 (LSM1 homolog, mRNA degradation associated)
- MAGT1 (magnesium transporter 1)
- MATN2 (matrilin 2)
- MLLT11 (MLLT11 transcription factor 7 cofactor)
- MSMO1 (methylsterol monooxygenase 1)
- MUC16 (mucin 16, cell surface associated)
- MYCBP (MYC binding protein)
- MYH10 (myosin heavy chain 10)
- NAT1 (N-acetyltransferase 1)
- NEDD9 (neural precursor cell expressed, developmentally down-regulated 9)
- NPTN (neuroplastin)
- NRCAM (neuronal cell adhesion molecule)
- OAT (ornithine aminotransferase)
- P4HA1 (prolyl 4-hydroxylase subunit alpha 1)
- P4HA2 (prolyl 4-hydroxylase subunit alpha 2)
- PAX8 (paired box 8)
- PDIA3 (protein disulfide isomerase family A member 3)
- PDIA4 (protein disulfide isomerase family A member 4)
- PDZK1IP1 (PDZK1 interacting protein 1)
- PEG10 (paternally expressed 10)
- PFN2 (profilin 2)
- PGK1 (phosphoglycerate kinase 1)
- PI3 (peptidase inhibitor 3)
- PIK3R1 (phosphoinositide-3-kinase regulatory subunit 1)
- PLOD2 (procollagen-lysine,2-oxoglutarate 5-dioxygenase 2)
- PYCR1 (pyrroline-5-carboxylate reductase 1)
- QPRT (quinolinate phosphoribosyltransferase)
- RBP1 (retinol binding protein 1)
- RDH11 (retinol dehydrogenase 11)
- RGS1 (regulator of G protein signaling 1)
- RRBP1 (ribosome binding protein 1)
- SCARB1 (scavenger receptor class B member 1)
- SCD (stearoyl-CoA desaturase)
- SDC2 (syndecan 2)
- SDF2L1 (stromal cell derived factor 2 like 1)
- SEC24D (SEC24 homolog D, COPII component)
- SERPINA5 (serpin family A member 5)
- SERPINH1 (serpin family H member 1)
- SLC16A3 (solute carrier family 16 member 3)
- SLC39A14 (solute carrier family 39 member 14)
- SORD (sorbitol dehydrogenase)
- SQLE (squalene epoxidase)
- SSR1 (signal sequence receptor subunit 1)
- STK10 (serine/threonine kinase 10)
- TGFBR2 (transforming growth factor beta receptor 2)
- TGOLN2 (trans-golgi network protein 2)
- TIMM17A (translocase of inner mitochondrial membrane 17A)
- TMED9 (transmembrane p24 trafficking protein 9)
- TNC (tenascin C)
- TNFAIP3 (TNF alpha induced protein 3)
- TNS1 (tensin 1)
- TRAPPC3 (trafficking protein particle complex subunit 3)
- TSPAN13 (tetraspanin 13)
- UCHL1 (ubiquitin C-terminal hydrolase L1)
- UCHL3 (ubiquitin C-terminal hydrolase L3)
- WFDC2 (WAP four-disulfide core domain 2)
- WT1 (WT1 transcription factor)
- XBP1 (X-box binding protein 1)
